ZNF711
Homo sapiens, CM4AI KOLF21J CRISPRi Gene Perturbation Atlas, Harmonizome

Up-regulated genes (202):
ABCC3, ABCC9, ABCD2, ABHD15, ADAM29, ADGRG3, ADRB1, ADRB3, AGT, ALS2, ANGPTL3, ANGPTL5, ANGPTL8, AOC1, AQP8, ARX, ATP9A, B4GALNT2, C1orf105, C7, C9, CABIN1, CABP5, CACNA2D4, CAPN14,
CATSPERZ, CCDC194, CCDC91, CCN5, CD180, CD209, CD69, CD79A, CD8B, CDKN2B, CFAP206, CHRNB3, CHST6, CIROZ, CIST1, CLCA2, CLDN22, CLEC4C, COL15A1, CPHXL, CPLX4, CPTP, CRACD, CRACDL, CRISP2,
CTXN3, CYP4B1, CYTH4, DCAF8L2, DTHD1, EBF2, EGR2, EGR4, EIF4E1B, ELOA2, EPPIN, ERRFI1, EXOC3L1, F13B, FAM107A, FAM167A, FAM9B, FCMR, FCN1, FCN3, FGFR1OP2, FIMP1, FKBP1C, FNDC9, FOXC1,
FPR1, FSHR, FSTL3, GATA2, GDAP2, GGCT, GJC2, GLI4, GOLGA6A, GPR19, GRM7, GSTA1, HACD1, HSD17B13, IHO1, IZUMO4, KCNE4, KCNT1, KIF4A, KLF1, KLRF1, KRT81, LAS1L, LHX2, LITAFD,
LRG1, LRGUK, LRRC37A, LRRC55, MEOX1, MICOS10, MINDY4B, MKKS, MOBP, MRC1, MYCT1, MYOC, NALF1, NCKAP1L, NDST4, NOX3, NPPA, NPR3, OCSTAMP, OR13G1, OR14A2, OR56A4, PAGE4, PCCA, PDYN,
PDZD11, PECAM1, PHF24, PICALM, PLCH2, PLET1, PPP1R2C, PRDM13, PRM1, PROP1, PSKH2, PTPN20, RAB3IP, RGCC, RHEX, RHOXF2B, RNF112, RSPO3, RTL5, RUNDC3B, RXFP2, SAA2, SAXO4, SCARB1, SCNN1D,
SERPINA10, SIRPB1, SLC25A24, SLC25A52, SLC32A1, SLC39A4, SLC39A9, SLC45A2, SLC46A2, SLC5A5, SMIM17, SNAI2, SOX1, SPDYE9, SPHKAP, SRC, STAB1, SULT1C3, SUPT3H, TBC1D21, TCEAL3, TCF15, TFPI, TIMD4, TLR6,
TMC8, TMEM121, TMEM191C, TMEM235, TMEM236, TNFAIP1, TNFRSF13B, TNR, TP53BP1, TPPP3, TRMT1L, TSN, TYW5, UBA7, UBE2U, UGT1A8, UGT2B4, VWC2L, VXN, WFDC2, XNDC1N, ZBED6, ZGRF1, ZNF107, ZNF554,
ZNF831, ZSCAN5B
